# 6hr clofibrate

Organism: Rattus norvegicus
Source: Enrichr library TG GATES 2020
Set type: genes differentially expressed in rat or human cells and tissues after a compound
Resource: https://toxico.nibiohn.go.jp/english/

Genes (219):
Gcnt2, Slc25a25, Ppm1k, Pdxp, Rnf39, Impa2, Fitm2, Myd88, Epha3, Stxbp6, Ptpdc1, Rtp3, Klhdc7a, H6pd, Gar1, Gne, Angptl4, G0s2, Rab40b, Pdk1, S1pr1, Mgll, Cpt1b, Qpct, Tp53i13,
Adamtsl4, Sorbs1, Cpt2, Colq, Slc22a23, Foxa3, Mcrip2, Ptpa, Pptc7, Abhd15, Tat, Idi1, Gfra1, Gpcpd1, Gnl2, Plin5, Pak1ip1, Insig1, Nfkbib, Arrdc3, Wdr43, Grb7, Hadha, Cited2, Gpd2,
Rtn4rl1, Gde1, Klf15, Rpp38, Hacl1, Usp10, Arhgef19, Slc45a3, Snx21, Gpt2, Efna5, Rab30, LOC102546784, Thoc5, Pex11a, Pprc1, Abtb3, Cacna2d3, Slc25a51l1, Hsdl2, Ddx18, Synpo, Nmnat3, Map2k6, AMD2,
Map7, Tbl1xr1, Bbs2, Arpc4, Foxp2, Hdc, Bambi, Odc1, Rapgef4, Fbxo21, Pik3c2g, Pank1, Ablim1, Xiap, Sh3yl1, Aldh1a1, LOC100912167, Klf11, Nbn, Pkp2, Vwa8, Pdp2, Ero1b, Mef2d, Apol9a,
Fut4, Ech1, Ablim3, Rasd1, Stk24, Fzd4, Crot, Mlycd, C5l1, Vnn1, Timm9, Inpp1, Caprin1, Atp2b1, Slc16a1, Olr59, Zfp395, Tfrc, Slc22a5, Eci1, Jam2, ALDR5, Fhip2a, Bmpr2, Yeats4,
Nop58, Sik2, Akap1, Slc19a2, Sgms1, Syne1, Lpcat3, Apobec1, Cyp4v3, Sbno2, Acot2, Nim1k, Acad11, Zfp267, Smco4, Omd, Mrnip, Map7d1, Myo5b, LOC100912202, Plin2, Mical2, Atosa, LOC100912602, Eci2,
Tmem120a, Bckdhb, Epb41l5, Ppp2r2d, Hdip1, Mab21l3, Pctp, Tbc1d9, Acot1, Gtf3c3, Tmem263, Obp3, Slc25a42, Gadd45a, Slc10a2, Acox2, Aig1, Crat, Slc46a3, Crybg2, Limk2, Prdm10, Cyp4a3, Xpo1, Ccnd1,
Acot4, Nceh1, Ccng2, Hectd1, Ninj2, Ehhadh, Tsku, Gck, Acot12, Cyp4a1, Frzb, Acot3, Gtpbp4, Dixdc1, Sall1, Pmepa1, Cd320, LOC102555400, Efna1, Whamm, Fdft1, Glyatl2, Pdxkl1, Slc4a4, Rnf152,
Ndufaf4, Trmt61a, Bcar3, Il4r, Noct, Col1a1, Dact2, Tns2, Prrg4, Rhof, Gmcl1, Ugcg, Klf3, Klf12, Ube2n, Alas1, Pdk4, Nr2c1, Inhba
